AD-84-LG49_10uM
Homo sapiens, Harmonizome dataset NIBR DRUG-seq U2OS MoA Box Gene Expression Profiles

Dose=10uM (Novartis)

Set type: drug perturbation
Association: gene-drug perturbation associations by differential expression of gene following drug perturbation
Measurement: gene expression by RNA-seq

Increased expression (7):
- BUD31 (BUD31 spliceosome associated protein)
- RPLP0 (ribosomal protein lateral stalk subunit P0)
- RPL37A (ribosomal protein L37a)
- RPS5 (ribosomal protein S5)
- KRT17 (keratin 17)
- RPS27 (ribosomal protein S27)
- VPS28 (VPS28 subunit of ESCRT-I)

Decreased expression (1):
CCDC6
